Set: Pralsetinib_A-172
Species: Homo sapiens
Database: Harmonizome dataset Tahoe Therapeutics Tahoe 100M Perturbation Atlas
Description: Pralsetinib perturbation in A-172 cell line (Tahoe Therapeutics)
Set type: drug perturbation
Association: gene-drug perturbation associations by differential expression of gene following drug perturbation
Measurement: gene expression by RNA-seq

Increased expression (100):
HSP90AB1, CANX, HSP90B1, MAP1B, TRIO, PODXL, DST, HDAC9, HSP90AA1, LDHA, ABL2, CALR, ASPH, MYH9, SLC39A11, CDH13, TMSB4X, MSN, MACF1, STAT1, HSPA5, PALM2AKAP2, FSTL1, PLOD2, LOC112694756,
ENO1, DSPP, TPM3, LAMC1, GBE1, POTEF, SPTBN1, MDM2, AHNAK2, TPM4, VCL, PBX3, APP, COL5A1, SAMD9, IFIT2, ALCAM, EGFR, EFNA5, MYOF, FLNA, IFIT3, PGK1, KCNMA1, IGFN1,
ETS1, ADAMTS6, CENPF, CACNA2D3, B2M, SEMA3C, CD44, HNRNPA2B1, SQSTM1, PTPN14, AHNAK, RIGI, AKAP12, MBNL1, KCNQ5, BZW1, RHOBTB3, RSAD2, ANXA1, MAP4K4, NAV2, OR51B5, CTNNA1, LNPEP, HSPD1,
EIF4G2, EIF2AK2, SET, BSG, SP100, YWHAE, ITGA3, TLE4, SEPTIN7, HNRNPH1, EIF4H, IFIT1, CDK6, PRRC2C, AFF4, DSG2, CRIM1, NPM1, YWHAG, GADD45A, TENM3, ASCC3, EXT1, YWHAZ, ANKRD11

Decreased expression (100):
TMSB10, GAPDH, FBN1, MT2A, PLAT, UBC, COL1A2, LOX, FNDC3B, PSD3, NDRG1, SCD, LOXL2, SPARC, HLA-B, AUTS2, DPYSL3, CD99, PHLDA1, NHS, STC1, DLG1, FTH1, POLR2A, SBF2,
COL6A1, MARCKS, TIMP2, OGA, SERPINE2, HLA-C, ZFP36L1, TMOD1, IGFBP3, ARL4C, DHRSX, SOD2, FTL, SLC6A6, IFITM1, MT1X, HIP1, AKT3, ATP13A3, RPL28, MAP4, WWTR1, KIFAP3, RPL35A, COL8A1,
LAMA5, SLC5A3, MRPS6, ABCC4, TPT1, KLHL24, MRC2, MAP3K2, DENND5A, FLNB, RPL34, ERRFI1, FBXL2, WTAP, NT5C2, EPAS1, PXDN, ARL15, ZBTB20, WSB1, MYADM, SVIL, NKTR, RPS11, GPC6,
MYO9B, SUCNR1, KDM3A, DPYSL2, RPS24, RPL23, PML, MTSS1, COL18A1, UGCG, SSBP2, LUC7L3, PPIB, GNB4, FNBP1, GPCPD1, PIAS1, IQSEC1, LRRC49, ATP11B, SLC22A23, LENG8, SH3BP5, SERPINE1, PNISR
